# Pimozide_MIA PaCa-2

Organism: Homo sapiens
Source: Harmonizome dataset Tahoe Therapeutics Tahoe 100M Perturbation Atlas
Set type: drug perturbation
Association: gene-drug perturbation associations by differential expression of gene following drug perturbation
Measurement: gene expression by RNA-seq

Pimozide perturbation in MIA PaCa-2 cell line (Tahoe Therapeutics)

Increased expression (100):
GAPDH, CD44, SLC38A2, EEF1G, NFAT5, SRGAP1, RAI1, PGK1, EEF2, TM4SF1, CAPRIN2, FMNL2, DST, DLG1, RUNX1, RASSF8, ZDHHC14, IMMP2L, TRIO, TSC22D1, LOXL2, PSD3, SLC4A7, SMURF2, POTEF,
FLNB, PODXL, TANC2, WWTR1, SEMA3A, LDHA, DOCK11, APP, FTH1, BCAR3, EPHA4, MACF1, CMIP, CCNL1, P4HB, SEMA3C, MYC, ITPR3, GPRC5A, ZC3HAV1, SCD, EHBP1, AGAP1, GBE1, RAB7A,
RNF213, PTPN12, LPP, WNK1, ACTG1, EGR1, RAD51B, FNIP1, GNPDA1, ARHGAP5, PHLDA1, DNER, SGK1, HMGA1, MTCL1, HDAC9, IL1RAPL1, TNS3, UAP1, CFAP299, ANKRD28, NPAS2, NAV2, BNIP3L, KDM4C,
CLIP2, ERO1A, RCOR1, EFNA5, SPATS2L, ANKRD12, ASAP1, IGF2BP3, CNOT1, EXOC4, PDIA3, MBNL2, TRIP12, TFPI, KCNMA1, BIRC6, IGF2BP2, FBXO11, SPAG9, PTPRF, YEATS2, RAP2B, ESYT2, HERC4, UBR4

Decreased expression (100):
- VIM (vimentin)
- TMSB10 (thymosin beta 10)
- HSPA5 (heat shock protein family A (Hsp70) member 5)
- PTMA (prothymosin alpha)
- HSP90AB1 (heat shock protein 90 alpha family class B member 1)
- TMSB4X (thymosin beta 4 X-linked)
- FTL (ferritin light chain)
- HLA-B (major histocompatibility complex, class I, B)
- RPS12 (ribosomal protein S12)
- MT2A (metallothionein 2A)
- RPS8 (ribosomal protein S8)
- TPT1 (tumor protein, translationally-controlled 1)
- ARL6IP1 (ARL6 interacting reticulophagy regulator 1)
- SRGN (serglycin)
- RPS24 (ribosomal protein S24)
- RPL31 (ribosomal protein L31)
- ITGB1 (integrin subunit beta 1)
- NPM1 (nucleophosmin 1)
- HNRNPH1 (heterogeneous nuclear ribonucleoprotein H1)
- HSP90B1 (heat shock protein 90 beta family member 1)
- EZR (ezrin)
- RPL26 (ribosomal protein L26)
- RPL5 (ribosomal protein L5)
- RPS3 (ribosomal protein S3)
- HSP90AA1 (heat shock protein 90 alpha family class A member 1)
- RPL37A (ribosomal protein L37a)
- KDM3A (lysine demethylase 3A)
- RPL12 (ribosomal protein L12)
- YBX1 (Y-box binding protein 1)
- OGA (O-GlcNAcase)
- RPLP2 (ribosomal protein lateral stalk subunit P2)
- RBM25 (RNA binding motif protein 25)
- PARP14 (poly(ADP-ribose) polymerase family member 14)
- TXNRD1 (thioredoxin reductase 1)
- NAP1L1 (nucleosome assembly protein 1 like 1)
- EREG (epiregulin)
- RPS27A (ribosomal protein S27a)
- NUCKS1 (nuclear casein kinase and cyclin dependent kinase substrate 1)
- HNRNPA2B1 (heterogeneous nuclear ribonucleoprotein A2/B1)
- MATR3 (matrin 3)
- HSPD1 (heat shock protein family D (Hsp60) member 1)
- RPS17 (ribosomal protein S17)
- TNFRSF10D (TNF receptor superfamily member 10d)
- CALM2 (calmodulin 2)
- RPL32 (ribosomal protein L32)
- NAMPT (nicotinamide phosphoribosyltransferase)
- RSL1D1 (ribosomal L1 domain containing 1)
- DEK (DEK proto-oncogene)
- SERPINE1 (serpin family E member 1)
- RPL36A (ribosomal protein L36a)
- RPL19 (ribosomal protein L19)
- GCLM (glutamate-cysteine ligase modifier subunit)
- NPR2 (natriuretic peptide receptor 2)
- KPNB1 (karyopherin subunit beta 1)
- CCDC47 (coiled-coil domain containing 47)
- SDC4 (syndecan 4)
- SERPINA3 (serpin family A member 3)
- RPS5 (ribosomal protein S5)
- S100A10 (S100 calcium binding protein A10)
- IFIT3 (interferon induced protein with tetratricopeptide repeats 3)
- STAT1 (signal transducer and activator of transcription 1)
- SMC4 (structural maintenance of chromosomes 4)
- YWHAB (tyrosine 3-monooxygenase/tryptophan 5-monooxygenase activation protein beta)
- RPL7A (ribosomal protein L7a)
- SF3B2 (splicing factor 3b subunit 2)
- TNPO1 (transportin 1)
- RPL28 (ribosomal protein L28)
- RPS19 (ribosomal protein S19)
- EIF1 (eukaryotic translation initiation factor 1)
- RPS23 (ribosomal protein S23)
- GNAI3 (G protein subunit alpha i3)
- B2M (beta-2-microglobulin)
- PNISR (PNN interacting serine and arginine rich protein)
- SYNCRIP (synaptotagmin binding cytoplasmic RNA interacting protein)
- RRBP1 (ribosome binding protein 1)
- ANP32B (acidic nuclear phosphoprotein 32 family member B)
- RPLP1 (ribosomal protein lateral stalk subunit P1)
- FERMT1 (FERM domain containing kindlin 1)
- CALM1 (calmodulin 1)
- RPS10 (ribosomal protein S10)
- HMGB2 (high mobility group box 2)
- EIF4A1 (eukaryotic translation initiation factor 4A1)
- EIF2AK2 (eukaryotic translation initiation factor 2 alpha kinase 2)
- CCT8 (chaperonin containing TCP1 subunit 8)
- RPS15 (ribosomal protein S15)
- RBM39 (RNA binding motif protein 39)
- RSRC2 (arginine and serine rich coiled-coil 2)
- RPL35A (ribosomal protein L35a)
- RECQL (RecQ like helicase)
- SKP1 (S-phase kinase associated protein 1)
- PLEKHB2 (pleckstrin homology domain containing B2)
- RPS4X (ribosomal protein S4 X-linked)
- HMGB1 (high mobility group box 1)
- PPP2CA (protein phosphatase 2 catalytic subunit alpha)
- NFE2L2 (NFE2 like bZIP transcription factor 2)
- NOP58 (NOP58 ribonucleoprotein)
- TPM3 (tropomyosin 3)
- EMP1 (epithelial membrane protein 1)
- RPL10A (ribosomal protein L10a)
- TAX1BP1 (Tax1 binding protein 1)
